Set: Linking phosphoinositide brain association signaling, PMC6716428 (Table3)
Species: Homo sapiens
Database: Enrichr library Table Mining of CRISPR Studies
Study: PMC6716428
Set type: hits from tables of published CRISPR screens

Genes (52):
AKT2 AKT3 ANKFY1 AP2M1 ARAP3 CAPN2 CLVS1 CYTH1 DAPP1 EPN1 FERMT2 FRMD6 GAP43 GGA1 GSN INPP4A INPP4B INPP5B KCNJ11 KCNJ2 KCNJ6 MTMR3 MTMR4 MTMR7 MTSS1
MYO10 NISCH PHLDB2 PI4K2B PIK3C2A PIK3C2G PIP4K2C PITPNM2 PLCB1 PLCB2 PLEKHA2 PLEKHA3 RDX RPTOR SEC23IP SGIP1 SH3GL2 SNAP91 SNX9 SOS1 SPTBN2 SYNJ1 TIAM1 TRPM8 UHRF1
VIL1 WDFY3
